CPC006 HT29 24H-piplartine-10.0
Homo sapiens, Enrichr library LINCS L1000 Chem Pert

Set type: genes differentially expressed after treatment with a drug or compound
Resource: https://clue.io/

Up-regulated or higher (155):
BTD, KDM5A, CD81, AK2, TAF1A, PNMA2, P4HA2, POLD4, CCDC144A, HNF4A, ERGIC3, APPBP2, AKAP13, AKR1B1, PKD1L1-AS1, NRXN2, FBXO38, ART1, IRS4, GSTT2, HADHA, ERAP1, IGHM, CACNA2D2, ABCB6,
VWA7, LOXL1, GYG2, DMAC2L, INPP5D, ADD3, EI24, AIMP2, MPIG6B, CANT1, CT62, SPACA9, GCAT, CLN3, ANKRA2, BFSP2, TLCD3A, APOE, BCL7C, GNL3LP1, RAC2, SYNGR3, TFDP2, NR0B2, ASB9,
C11orf71, PKP3, CDC40, BNC2, GJB5, CDC45, EIF1B, BTN3A3, SZRD1, INVS, CCDC106, RFC2, MAP3K4, C1orf116, CCR3, ERLIN1, FUT1, F13B, ABCA1, BAP1, BIN1, APBA1, FAM149B1, DR1, HADH,
EDEM3, DYNC1LI1, ODR4, BMP7, SLC35F6, AICDA, RABL6, ENDOU, CGGBP1, GATA1, ARHGAP12, ABAT, AGRN, ARG2, FZR1, RNF34, OARD1, SMG7-AS1, KDM4C, CYP4F11, C6orf62, COX7C, INTS3, CDH10, DDX3Y,
AASS, HIC2, POP4, INKA2, CAPZA2, IDS, PMM2, MPC2, ATP2C1, CINP, ANKRD12, ETHE1, BUB1, CDHR1, IMPG1, ARHGAP28, CRAT, ARHGEF3, HTR5A, KXD1, CAPG, CENPN, DRD1, SLC19A4P, CCNB1,
PTK2B, VAV3, SMC1A, H2BC4, EP300, ANK1, SH3BP5, DYRK2, APOB, LST1, ACTG1, IFT22, LYRM1, ZZEF1, ECI2, TWF2, CREBL2, ADIPOR2, EID1, C12orf43, CYLD, CCND2, GPAA1, PLS1, FAM153A,
HDGFL3, PHGDH, PMAIP1, HERC6, RAD50

Down-regulated or lower (156):
ABCC4, ABCC6, ABCD3, ACO2, ACTB, ADAM5, ADK, ADRB2, AGGF1, AK4, AKR1C1, ALAD, ALDH6A1, ALPL, AMD1, ANK2, ANKRD13C-DT, ANO10, ARHGAP35, ARL1, ARPC4, ARPP19, ARTN, ATP5PF, ATXN1,
AURKA, AXIN1, B4GALT1, BBIP1, BBLN, BCAR3, BCR, BID, C14orf93, CACNG1, CACNG2, CAP2, CCL18, CCT7, CD40, CD55, CDC14A, CDC16, CDHR5, CES2, CES3, CHL1, CHRD, CHRNA4, CLDN11,
CLEC5A, CLPX, CLTC, CMPK1, CNOT3, CNOT4, CNOT8, COA1, COPS2, CPNE3, CTTN, CYP2C9, DCK, DHX35, DNAH17, DOCK9, DPF2, DPT, DTX2, DUSP3, DZIP1, EID1, ELAVL1, ELAVL4, ENOX1,
ENPP1, EPM2A, EPRS1, ERBB2, EXTL1, FAM163A, FBXW4P1, FDPS, FGFR1, FMO2, FOLH1, FTSJ1, GABBR2, GABPA, GABPB1-IT1, GAP43, GAR1, GGA3, GNAO1, GOLGA8A, GOLGB1, GOLPH3, GPX1, H2AZ2, IDH3G,
IFI44L, IFNA2, IGFALS, IL27RA, INF2, ING1, LAGE3, LHFPL6, LRRC41, LSR, MTCL1, MYL9, NAV2, NCK2, NENF, NOS3, NOTCH1, NR1H2, NRG1, NRP1, NUP133, PANK3, PHC1, PLCB3, PLSCR1,
PPIA, PPP2R5D, RAB27A, RADX, RAMP2, SATB1, SLC39A8, SMYD3, SUGCT, TACC2, TBC1D31, TGFBR2, TMED10, TMEM132A, TOR1A, TSR3, TXNL4B, WASF3, WBP1L, WDR83OS, WNT6, ZNF783, ZNF787, ZNF79, ZNHIT2,
ZNHIT3, ZNHIT6, ZWILCH, ZWINT, ZXDB, ZXDC
